# tranexamic acid-1401

Organism: Homo sapiens
Source: Harmonizome dataset CMAP Signatures of Differentially Expressed Genes for Small Molecules
Set type: small molecule perturbation
Association: gene-small molecule associations by differential expression of gene following small molecule perturbation
Measurement: gene expression by microarray

Increased expression (97):
ZEB2, RBMS1, RHPN1-AS1, GLS, GNG10, TES, EFCAB14, SLC27A5, KCNN2, CCPG1, PCSK1N, CRYM, SLC25A17, ATXN7, MED4, PTPN12, CDKN2C, RFK, PKNOX1, DDX28, RAD21, PDCD11, PRMT3, ITM2B, CNOT8,
MIS18BP1, PAK1IP1, PRELID3B, EID1, POTEKP, CAMK1G, ELOC, PCBP2, SLC4A7, SAMHD1, ATG13, RO60, FLI1, ACAP2, HOOK2, FUBP3, KRI1, PPP1CB, IL1RAP, TMED7, LIN7C, EVI5, EPB41L2, SMCHD1, CBX6,
LAMP2, ADK, UGDH, DGCR11, SIK2, SEC23B, PSG3, USF2, CLTA, TET3, TMEM267, RPL27A, ARIH2, PSPH, H4C3, TAF12, HNRNPH1, RAB14, MED31, MAGOHB, PRKACB, PRRG1, LMAN1, PPM1B, SHTN1,
GSPT1, SPART, BCOR, TOB1, SSR1, AZIN1, DPYD, PLCD1, STAG2, PRKAA1, DNAAF2, RWDD3, PLK4, PRPF39, ECT2, VPS26C, MTM1, RB1CC1, MAGT1, ZNF783, MORC3, PTBP3

Decreased expression (100):
- NAGPA (N-acetylglucosamine-1-phosphodiester alpha-N-acetylglucosaminidase)
- SEPHS2 (selenophosphate synthetase 2)
- DAO (D-amino acid oxidase)
- INPP5E (inositol polyphosphate-5-phosphatase E)
- CRYL1 (crystallin lambda 1)
- AXIN1 (axin 1)
- TSR2 (TSR2 ribosome maturation factor)
- PMM2 (phosphomannomutase 2)
- TIAM2 (TIAM Rac1 associated GEF 2)
- LENEP (lens epithelial protein)
- GPR27 (G protein-coupled receptor 27)
- RABL6 (RAB, member RAS oncogene family like 6)
- RNF122 (ring finger protein 122)
- HIVEP3 (HIVEP zinc finger 3)
- GLB1L2 (galactosidase beta 1 like 2)
- CYB5R3 (cytochrome b5 reductase 3)
- NRGN (neurogranin)
- SP140L (SP140 like nuclear body protein)
- EAPP (E2F associated phosphoprotein)
- KIFAP3 (kinesin associated protein 3)
- LMTK1 (lemur tail kinase 1)
- CHRNB2 (cholinergic receptor nicotinic beta 2 subunit)
- KIF5A (kinesin family member 5A)
- MAPK3 (mitogen-activated protein kinase 3)
- NUBP2 (NUBP iron-sulfur cluster assembly factor 2, cytosolic)
- CD151 (CD151 molecule (Raph blood group))
- WDR3 (WD repeat domain 3)
- CER1 (cerberus 1, DAN family BMP antagonist)
- SLC5A5 (solute carrier family 5 member 5)
- TUBB6 (tubulin beta 6 class V)
- PGPEP1 (pyroglutamyl-peptidase I)
- LRCH3 (leucine rich repeats and calponin homology domain containing 3)
- MAIP1 (matrix AAA peptidase interacting protein 1)
- MAP3K3 (mitogen-activated protein kinase kinase kinase 3)
- SLC20A1 (solute carrier family 20 member 1)
- RFNG (RFNG O-fucosylpeptide 3-beta-N-acetylglucosaminyltransferase)
- RPS4Y1 (ribosomal protein S4 Y-linked 1)
- POLE (DNA polymerase epsilon, catalytic subunit)
- DBF4 (DBF4-CDC7 kinase regulatory subunit)
- YY2 (YY2 transcription factor)
- IFIT2 (interferon induced protein with tetratricopeptide repeats 2)
- A1CF (APOBEC1 complementation factor)
- STRN4 (striatin 4)
- TESK2 (testis associated actin remodelling kinase 2)
- NQO2 (N-ribosyldihydronicotinamide:quinone dehydrogenase 2)
- FMNL1 (formin like 1)
- RINT1 (RAD50 interactor 1)
- PNRC1 (proline rich nuclear receptor coactivator 1)
- SLPI (secretory leukocyte peptidase inhibitor)
- CS (citrate synthase)
- NOL12 (nucleolar protein 12)
- MAGEF1 (MAGE family member F1)
- SPATA20 (spermatogenesis associated 20)
- FBXO46 (F-box protein 46)
- ASCC1 (activating signal cointegrator 1 complex subunit 1)
- RPS21 (ribosomal protein S21)
- DECR2 (2,4-dienoyl-CoA reductase 2)
- FBXL6 (F-box and leucine rich repeat protein 6)
- IL17RA (interleukin 17 receptor A)
- BAHD1 (bromo adjacent homology domain containing 1)
- PIM2 (Pim-2 proto-oncogene, serine/threonine kinase)
- MUC3A (mucin 3A, cell surface associated)
- IRF7 (interferon regulatory factor 7)
- WFDC2 (WAP four-disulfide core domain 2)
- KLF10 (KLF transcription factor 10)
- PALM (paralemmin)
- RRAGA (Ras related GTP binding A)
- DSN1 (DSN1 component of MIS12 kinetochore complex)
- CNP (2',3'-cyclic nucleotide 3' phosphodiesterase)
- IRF9 (interferon regulatory factor 9)
- STN1 (STN1 subunit of CST complex)
- FICD (FIC domain protein adenylyltransferase)
- ATP5MF (ATP synthase membrane subunit f)
- STARD8 (StAR related lipid transfer domain containing 8)
- CHPT1 (choline phosphotransferase 1)
- TRPM2 (transient receptor potential cation channel subfamily M member 2)
- DOK2 (docking protein 2)
- YIPF1 (Yip1 domain family member 1)
- MLYCD (malonyl-CoA decarboxylase)
- PPP1R13L (protein phosphatase 1 regulatory subunit 13 like)
- THEM6 (thioesterase superfamily member 6)
- KIZ (kizuna centrosomal protein)
- GAA (alpha glucosidase)
- BCORL1 (BCL6 corepressor like 1)
- ZDHHC7 (zDHHC palmitoyltransferase 7)
- SLN (sarcolipin)
- RETSAT (retinol saturase)
- CCNP (cyclin P)
- HLA-DRB1 (major histocompatibility complex, class II, DR beta 1)
- ZNF250 (zinc finger protein 250)
- MAEA (macrophage erythroblast attacher, E3 ubiquitin ligase)
- ACP2 (acid phosphatase 2, lysosomal)
- C11orf68 (chromosome 11 open reading frame 68)
- SLC9A1 (solute carrier family 9 member A1)
- XRCC1 (X-ray repair cross complementing 1)
- CEP131 (centrosomal protein 131)
- COX6A2 (cytochrome c oxidase subunit 6A2)
- APOBR (apolipoprotein B receptor)
- MRM1 (mitochondrial rRNA methyltransferase 1)
- TSPAN32 (tetraspanin 32)
